Organism: Homo sapiens
Source: Enrichr library LINCS L1000 Chem Pert
Set type: genes differentially expressed after treatment with a drug or compound
Resource: https://clue.io/

Up-regulated or higher (55):
- BCLAF1 (BCL2 associated transcription factor 1)
- ARL6IP1 (ARL6 interacting reticulophagy regulator 1)
- AMZ2 (archaelysin family metallopeptidase 2)
- FBXL12 (F-box and leucine rich repeat protein 12)
- DUSP5 (dual specificity phosphatase 5)
- CDKN1A (cyclin dependent kinase inhibitor 1A)
- CDC40 (cell division cycle 40)
- LAP3 (leucine aminopeptidase 3)
- DPYSL3 (dihydropyrimidinase like 3)
- GPATCH8 (G-patch domain containing 8)
- CACNG4 (calcium voltage-gated channel auxiliary subunit gamma 4)
- SLC5A6 (solute carrier family 5 member 6)
- AAK1 (AP2 associated kinase 1)
- BMP2K (BMP2 inducible kinase)
- CEP72 (centrosomal protein 72)
- FMO2 (flavin containing dimethylaniline monoxygenase 2)
- CCNF (cyclin F)
- AMPD1 (adenosine monophosphate deaminase 1)
- CEP83 (centrosomal protein 83)
- AURKA (aurora kinase A)
- ASGR2 (asialoglycoprotein receptor 2)
- CIB2 (calcium and integrin binding family member 2)
- ADGRL4 (adhesion G protein-coupled receptor L4)
- BRCA2 (BRCA2 DNA repair associated)
- RAC2 (Rac family small GTPase 2)
- CCT8L2 (chaperonin containing TCP1 subunit 8 like 2)
- DHRS12 (dehydrogenase/reductase 12)
- ARHGAP35 (Rho GTPase activating protein 35)
- KCNK1 (potassium two pore domain channel subfamily K member 1)
- HIGD2A (HIG1 hypoxia inducible domain family member 2A)
- CEACAM1 (CEA cell adhesion molecule 1)
- BCAN (brevican)
- ASRGL1 (asparaginase and isoaspartyl peptidase 1)
- HNRNPM (heterogeneous nuclear ribonucleoprotein M)
- KIF5C (kinesin family member 5C)
- HNRNPH2 (heterogeneous nuclear ribonucleoprotein H2)
- FPGS (folylpolyglutamate synthase)
- CALU (calumenin)
- ADAMTS7 (ADAM metallopeptidase with thrombospondin type 1 motif 7)
- SMNDC1 (survival motor neuron domain containing 1)
- NUSAP1 (nucleolar and spindle associated protein 1)
- SH3BP5 (SH3 domain binding protein 5)
- DYNLT1 (dynein light chain Tctex-type 1)
- CACNG5 (calcium voltage-gated channel auxiliary subunit gamma 5)
- RNGTT (RNA guanylyltransferase and 5'-phosphatase)
- APOC4 (apolipoprotein C4)
- CARMIL1 (capping protein regulator and myosin 1 linker 1)
- ATP2B1 (ATPase plasma membrane Ca2+ transporting 1)
- CLEC4M (C-type lectin domain family 4 member M)
- UTP14A (UTP14A small subunit processome component)
- PGGT1B (protein geranylgeranyltransferase type I subunit beta)
- NALF2 (NALCN channel auxiliary factor 2)
- GLP2R (glucagon like peptide 2 receptor)
- CCR9 (C-C motif chemokine receptor 9)
- AMPD2 (adenosine monophosphate deaminase 2)

Down-regulated or lower (71):
- AAGAB (alpha and gamma adaptin binding protein)
- ABI2 (abl interactor 2)
- ABR (ABR activator of RhoGEF and GTPase)
- ACAA2 (acetyl-CoA acyltransferase 2)
- ADAM17 (ADAM metallopeptidase domain 17)
- ADGRA2 (adhesion G protein-coupled receptor A2)
- AFF1 (ALF transcription elongation factor 1)
- ALDOB (aldolase, fructose-bisphosphate B)
- ANK2 (ankyrin 2)
- ARID4B (AT-rich interaction domain 4B)
- ASGR1 (asialoglycoprotein receptor 1)
- C3 (complement C3)
- CDC14B (cell division cycle 14B)
- CEP135 (centrosomal protein 135)
- COPZ1 (coat protein complex I subunit zeta 1)
- CPOX (coproporphyrinogen oxidase)
- CYP2R1 (cytochrome P450 family 2 subfamily R member 1)
- DNAH3 (dynein axonemal heavy chain 3)
- DNM1L (dynamin 1L)
- DRD2 (dopamine receptor D2)
- DSC3 (desmocollin 3)
- DTNA (dystrobrevin alpha)
- ENPP1 (ectonucleotide pyrophosphatase/phosphodiesterase 1)
- EPB41L1 (erythrocyte membrane protein band 4.1 like 1)
- EPOR (erythropoietin receptor)
- FGA (fibrinogen alpha chain)
- FRZB (frizzled related protein)
- FSD1 (fibronectin type III and SPRY domain containing 1)
- GAS7 (growth arrest specific 7)
- GINS2 (GINS complex subunit 2)
- GJB3 (gap junction protein beta 3)
- GNL3L (G protein nucleolar 3 like)
- GOLT1B (golgi transport 1B)
- HAVCR1 (hepatitis A virus cellular receptor 1)
- HUS1 (HUS1 checkpoint clamp component)
- ID2 (inhibitor of DNA binding 2)
- IFI44L (interferon induced protein 44 like)
- IGF1R (insulin like growth factor 1 receptor)
- IGFALS (insulin like growth factor binding protein acid labile subunit)
- IL13RA1 (interleukin 13 receptor subunit alpha 1)
- IL17RC (interleukin 17 receptor C)
- INTS9 (integrator complex subunit 9)
- JMJD7 (jumonji domain containing 7)
- KLHL9 (kelch like family member 9)
- KRT5 (keratin 5)
- L1CAM (L1 cell adhesion molecule)
- MCTP1 (multiple C2 and transmembrane domain containing 1)
- MELK (maternal embryonic leucine zipper kinase)
- NCR1 (natural cytotoxicity triggering receptor 1)
- NPR2 (natriuretic peptide receptor 2)
- NR3C1 (nuclear receptor subfamily 3 group C member 1)
- NRIP3 (nuclear receptor interacting protein 3)
- NRP1 (neuropilin 1)
- OR10J1 (olfactory receptor family 10 subfamily J member 1)
- OSGIN1 (oxidative stress induced growth inhibitor 1)
- P2RY14 (purinergic receptor P2Y14)
- P2RY2 (purinergic receptor P2Y2)
- PGAM1 (phosphoglycerate mutase 1)
- PHKA1 (phosphorylase kinase regulatory subunit alpha 1)
- POLR2I (RNA polymerase II subunit I)
- PPP1R14B (protein phosphatase 1 regulatory inhibitor subunit 14B)
- PRR5 (proline rich 5)
- PTPN21 (protein tyrosine phosphatase non-receptor type 21)
- QKI (QKI, KH domain containing RNA binding)
- RBCK1 (RANBP2-type and C3HC4-type zinc finger containing 1)
- SLC19A4P (solute carrier family 19 member 4, pseudogene)
- SNHG20 (small nucleolar RNA host gene 20)
- SOS2 (SOS Ras/Rho guanine nucleotide exchange factor 2)
- TLR5 (toll like receptor 5)
- TXNRD1 (thioredoxin reductase 1)
- WNT7A (Wnt family member 7A)

Gene list: CPC018 HEPG2 6H-isorotenone-10.0
